Organism: Homo sapiens
Source: Harmonizome dataset LINCS L1000 CMAP Signatures of Differentially Expressed Genes for Small Molecules
Set type: small molecule perturbation
Association: gene-small molecule associations by differential expression of gene following small molecule perturbation
Measurement: gene expression by L1000 assay

Increased expression (61):
1060P11.3, ACSL5, AKR1C3, ALDH1A1, AMACR, AMDHD2, APOBEC3B, APOD, BAG2, CCN3, CD320, CES1, CPD, CPS1, CSGALNACT1, CYP1B1, DMAC2L, DNAJC12, DNAJC15, DUSP22, EGR3, EML3, F5, FADS1, FAS,
FUCA1, GADD45B, GALNT2, GPX3, GRIA2, HOXC6, INTS3, ITM2A, KANK2, KCNJ16, KIF14, LY75, MYO10, NR3C1, OPN3, PDLIM5, PEX11A, PIK3R1, PIN1, PLA1A, PLCB4, PRUNE1, PURA, QPCT, RBPMS,
SLC1A1, SNHG32, SORD, STUB1, TNIK, TPD52L1, UGT2B28, ZBTB18, ZMAT3, ZMYND8, ZNF451

Decreased expression (73):
- PTHLH (parathyroid hormone like hormone)
- ANPEP (alanyl aminopeptidase, membrane)
- SLC6A8 (solute carrier family 6 member 8)
- NPRL2 (NPR2 like, GATOR1 complex subunit)
- ITGA6 (integrin subunit alpha 6)
- DENND1B (DENN domain containing 1B)
- LYZ (lysozyme)
- NLRP2 (NLR family pyrin domain containing 2)
- ADAMDEC1 (ADAM like decysin 1)
- PXDN (peroxidasin)
- SPINK5 (serine peptidase inhibitor Kazal type 5)
- CD9 (CD9 molecule)
- AREG (amphiregulin)
- SPRR1B (small proline rich protein 1B)
- YWHAE (tyrosine 3-monooxygenase/tryptophan 5-monooxygenase activation protein epsilon)
- FXYD6 (FXYD domain containing ion transport regulator 6)
- S100A8 (S100 calcium binding protein A8)
- CYP4B1 (cytochrome P450 family 4 subfamily B member 1)
- CA1 (carbonic anhydrase 1)
- EFS (embryonal Fyn-associated substrate)
- CLEC2B (C-type lectin domain family 2 member B)
- CSTA (cystatin A)
- CRABP1 (cellular retinoic acid binding protein 1)
- MKNK1 (MAPK interacting serine/threonine kinase 1)
- KRT14 (keratin 14)
- CALML3 (calmodulin like 3)
- TUBB2A (tubulin beta 2A class IIa)
- RTN2 (reticulon 2)
- CD24 (CD24 molecule)
- KRT6B (keratin 6B)
- RGCC (regulator of cell cycle)
- DFFA (DNA fragmentation factor subunit alpha)
- CANT1 (calcium activated nucleotidase 1)
- MFAP2 (microfibril associated protein 2)
- CA2 (carbonic anhydrase 2)
- SERPINF1 (serpin family F member 1)
- LGALS4 (galectin 4)
- STAB1 (stabilin 1)
- CST7 (cystatin F)
- HBB (hemoglobin subunit beta)
- TRIM29 (tripartite motif containing 29)
- IER3 (immediate early response 3)
- MTERF3 (mitochondrial transcription termination factor 3)
- TYROBP (transmembrane immune signaling adaptor TYROBP)
- GATA3 (GATA binding protein 3)
- C1QA (complement C1q A chain)
- FGFBP1 (fibroblast growth factor binding protein 1)
- S100A9 (S100 calcium binding protein A9)
- TMEM45A (transmembrane protein 45A)
- ADIRF (adipogenesis regulatory factor)
- ATF3 (activating transcription factor 3)
- TFAP2C (transcription factor AP-2 gamma)
- C1orf116 (chromosome 1 open reading frame 116)
- S100A14 (S100 calcium binding protein A14)
- TNNT1 (troponin T1, slow skeletal type)
- RNASE1 (ribonuclease A family member 1, pancreatic)
- FEZ1 (fasciculation and elongation protein zeta 1)
- KRT5 (keratin 5)
- HOXD1 (homeobox D1)
- ITGAM (integrin subunit alpha M)
- SULF1 (sulfatase 1)
- FHL1 (four and a half LIM domains 1)
- PELI1 (pellino E3 ubiquitin protein ligase 1)
- ADM (adrenomedullin)
- SPINK4 (serine peptidase inhibitor Kazal type 4)
- VPS72 (vacuolar protein sorting 72 homolog)
- MUC2 (mucin 2, oligomeric mucus/gel-forming)
- FKBP1B (FKBP prolyl isomerase 1B)
- LPAR6 (lysophosphatidic acid receptor 6)
- CRABP2 (cellular retinoic acid binding protein 2)
- PCK1 (phosphoenolpyruvate carboxykinase 1)
- MT1E (metallothionein 1E)
- HOPX (HOP homeobox)

Gene list: BRD-K47659338_-666_HEPG2_6.0_h_10.0_um
